METTL3 MDA-MB knockdown GSE70061
Homo sapiens, Enrichr library RNA-Seq Disease Gene and Drug Signatures from GEO

Study: GSE70061
Set type: genes differentially expressed between conditions of a GEO RNA-seq study
Resource: http://www.ncbi.nlm.nih.gov/geo/

Up-regulated or higher (498):
ABHD2, ABL2, AC240274, ACTG1, ACTN1, ACVR2B, ADAM10, ADAMTS12, ADAMTS15, ADAMTS16, ADD1, ADGRF1, ADGRG6, ADIPOR1, AFTPH, AKAP13, AKT3, ALS2, ALS2CL, AMOTL2, ANK1, ANKRD1, ANKRD17, ANKRD33B, ANLN,
ANO6, ANXA3, AOX1, AP4E1, AQR, ARFGEF2, ARHGAP11A, ARHGAP18, ARHGAP23, ARHGEF18, ARHGEF28, ARL6IP1, ARPC3, ASAP1, ASXL1, ATAD2, ATF6B, ATP11B, ATP13A3, ATP1B1, ATP2B1, ATP6V1A, ATP6V1C1, ATP8B1, AURKA,
B3GLCT, B4GALT5, BDNF, BIRC3, BLCAP, BMP2K, BMP4, BOD1L1, BRD8, BRIP1, BRWD3, BTN2A1, BUB1, BUB1B, C2CD3, C4BPB, CACUL1, CALD1, CALM3, CALU, CASP3, CASP4, CAV2, CAVIN1, CAVIN2,
CBX1, CCDC14, CCDC93, CCN1, CCNA2, CCNB1, CD163L1, CDC23, CDC42BPA, CDCA2, CDCA7L, CDK6, CDKN1B, CDV3, CEMIP2, CENPE, CENPF, CEP135, CEP295, CFH, CHST3, CILK1, CITED2, CKAP2, CKAP5,
CLDN1, CLPTM1L, CLTA, CMIP, CNN2, CNTRL, COL12A1, COL17A1, COL8A1, COLGALT1, CORO1C, CPOX, CRIM1, CSF2RA, CTNNAL1, CYBRD1, DAPK1, DCBLD1, DCLRE1A, DCTN1, DDAH1, DDX23, DDX39A, DEK, DEPDC1,
DHX30, DIAPH1, DIAPH3, DICER1, DKK1, DLGAP5, DNAJC6, DNMT1, DOCK9, DSEL, DUSP1, EBNA1BP2, ECT2, EDN1, EEA1, EEIG2, EFEMP1, EGFR, EHD1, EIF2AK3, EIF3D, ELL2, EML4, EPB41L2, EPG5,
ERCC6, ETS1, EVI2A, EXOSC9, EXT1, EZR, F2R, FAM111A, FAM3C, FAM3C2P, FAT1, FAT4, FBXW7, FEN1, FJX1, FLG, FLNC, FNDC3B, FNIP1, FST, FSTL1, FTSJ3, FUBP1, FXR1, FZD6,
FZD7, G3BP2, GCNT2, GIGYF1, GLS, GNG12, GOLGA4, GOLM1, GPAT3, GPRC5A, GRAMD2B, GREB1L, GTPBP4, HAS2, HDAC9, HELLS, HERC5, HHIP, HJURP, HMGB2, HNRNPF, HPS5, HRH1, HS3ST3B1, HSPA9,
ICAM1, ICE1, IFIT1, IGF2BP2, IL6ST, IL7R, ILDR2, ILF2, ILF3, INPP4B, IQGAP1, IRAK1, IRS2, ITPK1, ITPR2, ITSN1, IWS1, JADE2, JAK1, KCTD20, KIF11, KIF13A, KIF14, KIF18A, KIF20A,
KIF23, KIF2C, KIF4A, KLHDC3, KNTC1, KPNA2, LARP4B, LARS2, LASP1, LGALS8, LIMA1, LIMCH1, LIPH, LMO7, LRPPRC, LRRC42, MALT1, MAMDC2, MAP3K1, MAP7D3, MASTL, MATN2, MBD2, MCM2, MCM7,
MCM8, MCMBP, MDC1, MED13L, MEGF9, MELK, MFHAS1, MID1, MKI67, MORF4L2, MPDZ, MTCL1, MTF2, MTUS1, MYBL1, MYL12B, MYLIP, MYLK, MYO18A, MYO1B, MYOF, NAP1L1, NCAPD2, NCAPD3, NCEH1,
NCF2, NCOA3, NECTIN2, NECTIN3, NEDD1, NEDD4L, NEDD9, NFAT5, NOLC1, NONO, NPEPPS, NPM1P27, NRBP1, NSD2, NT5C2, NUDCD1, NUF2, NUMA1, NUP107, NUP153, NUP155, NUP98, NUSAP1, OGFRL1, OSBPL3,
OXR1, OXSR1, P3H2, PAPSS2, PAWR, PBXIP1, PCNX4, PDE1C, PDGFC, PEA15, PEG10, PELI1, PGM2, PGRMC2, PHLDB2, PHTF2, PKP2, PKP4, PLAC8, PLEKHA7, PLEKHS1, PLOD2, PLSCR4, PODXL, POFUT1,
POLE, PPM1G, PPME1, PPP1R12A, PPP1R15A, PPP1R15B, PPP4R1, PPT1, PRDX1, PRDX6, PRKCE, PRPF39, PRSS2, PSMA6, PSMC2, PTBP3, PTCD3, PTPN13, PTPRB, PTPRK, PTPRM, PTTG1IP, PTX3, QKI, RAB11FIP5,
RABL6, RAD18, RAD21, RALBP1, RAPGEF1, RASAL2, RBL1, RBM19, RBMS2, RBMS3, RDX, RELN, RFC1, RGPD6, RHOBTB3, RIC1, RIMBP3C, RMND5A, RNF19A, RNF20, ROCK1, ROCK2, RPL7A, RPSA, RRM1,
SACK1A, SACK1D, SAE1, SAP18, SART3, SAV1, SDC2, SECISBP2, SEMA3C, SERPINE1, SETD2, SETD3, SF3A3, SF3B1, SGK1, SGO2, SH3BP4, SH3BP5L, SHCBP1, SHROOM3, SIPA1L3, SLAMF7, SLC25A24, SLC2A1, SLC2A3,
SLC4A2, SLC6A6, SLC71A1, SLC7A11, SLC7A6, SLC9A6, SLFN12, SMC6, SMCR8, SMIM13, SNRNP200, SNRPC, SORT1, SPAG5, SPART, SPDL1, SPTAN1, SPTBN1, SRP14, SSB, STK10, SUCO, SUN1, SYNE1, TACC3,
TACSTD2, TAF7, TAOK3, TBC1D4, TBC1D9, TCAF1, TCERG1, TCOF1, TEAD1, TENM3, TET3, TFRC, TGFB2, TGFBR2, THBD, THBS1, TIMP2, TINAGL1, TJP1, TJP2, TM4SF1, TMBIM6, TMED5, TMEM245, TMEM87B,
TMOD3, TMPO, TNFAIP1, TNFRSF11B, TOPBP1, TPM1, TPR, TPX2, TRAM2, TRIM37, TRIO, TSC22D2, TTK, TUBB4B, TXNRD1, U2SURP, UBE3C, UBTD2, UPF1, USP1, USP24, USP32, VEZT, VIPR1, VPS41,
WASHC2A, WASHC2C, WDFY3, WDR1, WEE1, WWC1, WWC2, WWC3, XRCC4, XRCC5, YBX1, YOD1, YTHDC1, YWHAG, ZBTB18, ZBTB40, ZBTB44, ZFYVE9, ZGRF1, ZNF106, ZNF367, ZNFX1, ZWINT

Down-regulated or lower (497):
ACACA, ACADVL, ACLY, ACSL3, ACSL4, ACSL5, ADAM32, ADAM8, ADAM9, ADAMTSL3, ADGRF5, ADGRL2, AFDN, AFF4, AGO2, AGRN, AHNAK, AHNAK2, AHR, ALDOA, ANKRD36C, ANTXR2, ANXA2, ANXA5, ANXA6,
AP000769, AP2B1, APLP2, APP, ARCN1, ARHGAP29, ARHGAP5, ARHGEF2, ASB3, ASH1L, ASTN2, ATF4, ATM, ATP1A1, ATP2B4, ATP5F1A, ATP9B, ATRX, ATXN3, B2M, BACH1, BBX, BHLHE40, BIRC6, BLOC1S6,
BLTP1, BNIP3, BPTF, BRD2, BRWD1, BZW1, C6orf62, CALM2, CALR, CAND1, CANX, CAPN2, CAPRIN1, CAPRIN2, CCND1, CCNL2, CD46, CD59, CDC27, CDCP1, CDH11, CEMIP, CEP170, CEP250, CFAP54,
CFB, CFLAR, CHD3, CHD6, CKAP4, CLIC1, CLIC4, CLIP4, CNN3, CNOT1, COL13A1, COL18A1, COL6A3, COPA, COPB1, CPA4, CPD, CPNE3, CSDE1, CSF1, CSNK1A1, CSNK2A1, CST1, CST4, CTNNA1,
CTNNB1, CTSB, CUL7, CYSLTR1, DBN1, DCBLD2, DDB1, DDIT4, DDX39B, DDX5, DDX6, DLG1, DNAJC10, DNMBP, DOCK7, DSP, DST, DUSP4, DUSP6, DYNC1H1, ECE1, ECPAS, EEF1A1, EGR1, EHBP1,
EHBP1L1, EHF, EIF1, EIF3A, EIF4A1, EIF4A2, EIF4G2, EIF4G3, EIF5, EMP1, ENO1, ENPP1, ENTPD4, ERO1A, ERRFI1, ESYT1, ETV1, F2RL1, FADS1, FADS2, FAM20C, FAM241A, FASN, FLNA, FLNB,
FN1, FNDC3A, FRK, FRMD6, FSIP2, FTO, FUT8, G0S2, G3BP1, GANAB, GAPDH, GARS1, GBE1, GLG1, GLUD1, GOLGB1, GPI, H3-3B, H6PD, HAPSTR1, HECTD1, HERC2P2, HIF1A, HK1, HLA-A,
HLA-B, HLA-DQA1, HLA-E, HMGA1, HSP90AB1, HSP90B1, HSPA5, HSPA8, HSPG2, HUWE1, HYOU1, IARS1, IBTK, IER3, IGFBP4, INTU, ITGA2, ITGA3, ITGA5, ITGA6, ITGAV, ITGB1, ITGB4, ITGB5, ITPR3,
ITPRID2, JAG1, JMJD1C, JUN, KDM5C, KIAA1328, KIF5B, KPNA5, KPNB1, KRT19, KRT7, KYNU, L1CAM, LAMA3, LAMA5, LAMB1, LAMB2, LAMB3, LAMC1, LAMC2, LAMP2, LARS1, LDHA, LDLR, LGALS3BP,
LIFR, LMAN1, LMNA, LNPEP, LOXL4, LPIN1, LPIN2, LPP, LRP1, LRP10, LRP6, LRRK1, LTBP1, MACF1, MAGED2, MAN2A1, MAP1B, MAP4, MAP4K4, MAP4K5, MAPK9, MAT2A, MATR3, MBNL1, MBP,
MCAM, MCFD2, MCL1, MELTF, MET, METTL3, MIA3, MIB1, MICAL2, MIPOL1, MLPH, MMP1, MMP14, MORC4, MSN, MT-ATP6, MT-CO1, MT-CO2, MT-CO3, MT-CYB, MT-ND1, MT-ND2, MT-ND4, MT-ND5, MT-ND6,
MTCH1, MTDH, MTR, MTRNR2L12, MVP, MYO10, MYO1C, MYO6, NAMPT, NAV1, NAV2, NBPF10, NBPF14, NBPF9, NDRG1, NDUFS1, NEDD4, NES, NET1, NFKBIZ, NIBAN2, NNT, NOMO1, NOMO2, NOP56,
NOPCHAP1, NOTCH2, NPC1, NRP1, NT5E, NUFIP2, ODF2L, OGA, ORC4, P4HA1, P4HB, PAFAH1B2, PALM2AKAP2, PAM, PANK3, PARP14, PCNX1, PCSK5, PDIA3, PDIA4, PDLIM5, PDP1, PFKP, PGK1, PHF10,
PHF3, PHLDA1, PICALM, PIK3C2A, PKM, PLAT, PLAU, PLEC, PLOD1, POLR2B, PPIA, PPP1CB, PPP1R18, PRKAR1A, PRKDC, PRNP, PRPF8, PRRC2B, PSAP, PSD3, PSMD2, PTK7, PTPN14, PTPRS, PXDN,
PYGB, QSOX1, RABGGTB, RACK1, RB1CC1, RBM39, RBM6, RBPJ, RCN1, REXO1L1P, RNF213, RPAP2, RPL10, RPL13A, RPL15, RPL18A, RPL32, RPL37, RPL4, RPL6, RPLP0, RPS3, RPS4X, RRBP1, RTN4,
S100A6, SAT1, SBF2, SCD, SEC31A, SEMA3A, SERPINB1, SERPINB9, SF3B3, SFT2D2, SFXN3, SH2B3, SH3PXD2A, SIPA1L1, SLC16A3, SLC20A1, SLC25A37, SLC37A2, SLC38A1, SLC38A2, SLC4A7, SLC5A3, SLC9A7, SLCO4A1, SLK,
SMAD2, SMG1, SMURF2, SND1, SNRNP70, SOD2, SPAG9, SPRED1, SPRY4, SRPK1, SRSF3, STAG2, STC1, STK17A, STT3B, SULT1B1, SVIL, SYNE2, SYNJ2, TACC1, TAF1D, TANC2, TAOK1, TBC1D8B, TBL1XR1,
TFPI, TGFBI, TGFBR1, TGM2, THOC2, TLN1, TMEM123, TMEM212, TMEM33, TMEM45A, TMSB10, TMSB4X, TNC, TNFAIP2, TNFRSF10B, TNFSF10, TNFSF15, TOP2A, TOP2B, TOR1AIP2, TPI1, TPM4, TPT1, TRA2B, TRIM22,
TRIP12, TSC22D1, TTC3, TUBA1B, TUBB, TXLNA, TXNDC5, TXNIP, UBA1, UBA6, UBC, UBE3A, UBR2, UBR4, UBR5, UGCG, UGGT1, UNC13D, USO1, USP34, USP9X, UTRN, VCL, VCP, VEGFA,
VIM, VMP1, VPS13A, VPS13B, VPS13C, VPS13D, WASHC4, WDPCP, WDR74, XPOT, YWHAQ, YWHAZ, ZBED6, ZBTB38, ZC3H11A, ZFP36L1, ZFR, ZMYND8, ZNF24, ZNF638, ZNF83, ZYG11B
